Organism: Homo sapiens
Source: Enrichr library LINCS L1000 Chem Pert
Set type: genes differentially expressed after treatment with a drug or compound
Resource: https://clue.io/

Up-regulated or higher (58):
- TARP (TCR gamma alternate reading frame protein)
- EIF5A (eukaryotic translation initiation factor 5A)
- ALDH3B2 (aldehyde dehydrogenase 3 family member B2)
- SLPI (secretory leukocyte peptidase inhibitor)
- IGSF3 (immunoglobulin superfamily member 3)
- CPE (carboxypeptidase E)
- CLU (clusterin)
- NIBAN1 (niban apoptosis regulator 1)
- VCAM1 (vascular cell adhesion molecule 1)
- FZD6 (frizzled class receptor 6)
- CLDN10 (claudin 10)
- CD8A (CD8 subunit alpha)
- SLC26A2 (solute carrier family 26 member 2)
- PRUNE2 (prune homolog 2 with BCH domain)
- QPRT (quinolinate phosphoribosyltransferase)
- INSIG1 (insulin induced gene 1)
- TUSC3 (tumor suppressor candidate 3)
- TSC22D3 (TSC22 domain family member 3)
- DAPK1 (death associated protein kinase 1)
- KCNJ16 (potassium inwardly rectifying channel subfamily J member 16)
- TPSAB1 (tryptase alpha/beta 1)
- ASS1 (argininosuccinate synthase 1)
- BHLHE40 (basic helix-loop-helix family member e40)
- AKR1C3 (aldo-keto reductase family 1 member C3)
- TRD (T cell receptor delta locus)
- CREM (cAMP responsive element modulator)
- RGS2 (regulator of G protein signaling 2)
- CBLB (Cbl proto-oncogene B)
- ATF3 (activating transcription factor 3)
- GAS1 (growth arrest specific 1)
- HOXA5 (homeobox A5)
- IMPA2 (inositol monophosphatase 2)
- AKR1B10 (aldo-keto reductase family 1 member B10)
- TRDV3 (T cell receptor delta variable 3)
- CXCR4 (C-X-C motif chemokine receptor 4)
- ADGRG2 (adhesion G protein-coupled receptor G2)
- FGFR2 (fibroblast growth factor receptor 2)
- PER1 (period circadian regulator 1)
- HMGCS1 (3-hydroxy-3-methylglutaryl-CoA synthase 1)
- CYP1B1 (cytochrome P450 family 1 subfamily B member 1)
- CLEC2B (C-type lectin domain family 2 member B)
- DUSP1 (dual specificity phosphatase 1)
- NTS (neurotensin)
- SOD2 (superoxide dismutase 2)
- BMP2 (bone morphogenetic protein 2)
- NFIL3 (nuclear factor, interleukin 3 regulated)
- CDC25B (cell division cycle 25B)
- BACE2 (beta-secretase 2)
- GPX3 (glutathione peroxidase 3)
- CCL5 (C-C motif chemokine ligand 5)
- SST (somatostatin)
- TCF4 (transcription factor 4)
- VNN1 (vanin 1)
- BTG1 (BTG anti-proliferation factor 1)
- SLC39A14 (solute carrier family 39 member 14)
- CHRDL1 (chordin like 1)
- PRG2 (proteoglycan 2, pro eosinophil major basic protein)
- TPSB2 (tryptase beta 2)

Down-regulated or lower (66):
PUDP, EPS8, MS4A1, EREG, C2CD2, F13A1, AMIGO2, TMSB15A, CXADR, ALDH1A3, NAV3, TXNRD1, DUSP6, PHLDA1, DKK1, TBX3, ALDH1A1, DKK3, FHL2, THBS1, NT5E, SERPINA1, NETO2, S100A10, F3,
ADORA2B, ITGA4, RNASE4, CCNB1IP1, CAST, SAMHD1, ZMAT3, RASSF2, NEDD9, HBEGF, CCN1, KRT18, TACSTD2, PLAT, SPOCK1, TFF3, STK17A, HMGA2, LDHB, GDF15, EGR2, WLS, SERPINE1, FOSL1, NID1,
TFF1, AKAP12, PHLDA2, SCGB2A1, LGALS3, EGR3, SUCLG2, IGFBP7, TSC22D2, PLPPR1, MAPT, LPXN, MYLK, CAMK2N1, VCAN, SLC16A3

Set: LJP005 MCF10A 3H-WH-4-025-10
